suz12 17339329 mouse embryonic stem cell es cell lof mouse gpl1261 gse31354
Mus musculus, Enrichr library TF-LOF Expression from GEO

Study: GSE31354
Set type: genes differentially expressed after knockdown, knockout, mutation or overexpression of the named gene
Resource: http://www.ncbi.nlm.nih.gov/geo/

Up-regulated or higher (617):
1110028F11Rik, 1700017H01Rik, 1700034J04Rik, 1700048O20Rik, 1700082C02Rik, 1810010H24Rik, 2310039F13Rik, 2310058N22Rik, 2610005L07Rik, 2610011I18Rik, 2610317O13Rik, 2700049A03Rik, 4833422M21Rik, 4921520E09Rik, 4921522P10Rik, 4930480K02Rik, 4930567K12Rik, 4930599N24Rik, 4933412L11Rik, 4933430H06Rik, 4933431C10Rik, 5430421B17, 5730419F03Rik, 5730460C07Rik, 5830442K09Rik,
6330576A10Rik, 9230106L01Rik, 9330175E14Rik, A130094D17Rik, A230061C15Rik, A230072E10Rik, A330102I10Rik, A930004D18Rik, A930006A01Rik, Aamp, Abca1, Abcb1a, Abhd11, Acaa2, Acat1, Ackr3, Acox1, Acss2, Adam15, Adm, Adrb3, AI314976, Akap11, Akap19, Akr1c19,
Akt3, Alpi, Aplp1, Apoc1, Apol11b, Apol6, Aqp3, Arhgap26, Arhgef12, Arih2, Arrdc5, Asap3, Aspa, Ass1, Atad5, Atf4, Atp5f1c, Atp5mj, Atp6ap2, Atp6v1c2, Atrx, AU015230, AU015723, AU018091, AU020206,
AU022240, Bace2, Banf1, Bank1, Bbs12, BC003965, BC017643, BC032203, BC048609, BC062258, Bcat1, Bcl11a, Bcl2, Bclaf3, Bdkrb2, Best1, Bmp10, Bmper, Bola1, Bsn, Btrc, C130023C23Rik, C1ql3, C2cd4c, C76793,
C78997, C80913, C920021L13Rik, C9orf72, Cacna2d2, Calcoco2, Cars1, Casp9, Casz1, Ccdc138, Ccdc186, Ccdc30, Ccdc69, Ccnd3, Cd9, Cdc23, Cdc5l, Cdc73, Cdca8, Cdk16, Cdt1, Cenpm, Cenpv, Cep85, Cfap251,
Cfp, Chd2, Chrna6, Churc1, Cib3, Cilk1, Cimap1a, Cisd1, Ckm, Cldn9, Clec4a3, Clgn, Cln6, Cln8, Clxn, Cndp2, Cnot8, Cntrob, Cobl, Cox17, Cox5a, Cox5b, Cox7a1, Crot, Csnk2a2,
Csrnp2, Ctdspl2, Ctu2, Cux1, Cyct, Cyp2w1, D2Ertd105e, D2Ertd93e, Daxx, Dbr1, Dbx1, Dcaf13, Dclre1b, Dcx, Ddt, Ddx43, Depdc7, Dhx16, Diablo, Dixdc1, Dkk2, Dlx4, Dnai1, Dnajb6, Dnajb7,
Dnajc6, Dnmt3l, Dohh, Dpep3, Dppa4, Dppa5a, Dpy30, Dscc1, Dtymk, DXErtd223e, Dynlt1b, E430014B02Rik, Edn3, Eif2s2, Eif4g3, Elf3, Elovl6, Emp1, Enah, Eno4, Epgn, Eprn, Ero1a, Esrrb, Exoc3l4,
Fads3, Fam184a, Fam25a, Fam78a, Fbl, Fbxo15, Fgd4, Fgf12, Fgf4, Fgfr4, Fign, Fmc1, Fmr1nb, Foxd3, Foxj3, Foxred1, Frrs1, Frs3os, Fryl, Fsd2, Fth1, Fzd6, G2e3, Gabarapl2, Gata4,
Gclm, Gdf11, Gdf3, Gfra2, Gga2, Gimap7, Gjb1, Gjb3, Glod5, Gm10244, Gm16409, Gm19605, Gm2381, Gm2a, Gm4274, Gm4354, Gm5785, Gm867, Gngt1, Gnpnat1, Got1l1, Gpa33, Gpcpd1, Gpr150, Gpx4,
Gstm7, Gstp1, Gsr, H19, H2-D1, H2-M10.1, H2az2, Hck, Hcrtr2, Hdac6, Hepacam, Herc4, Hesx1, Hira, Hmces, Hprt1, Hspb1, Htatip2, Icam1, Idh3g, Ifitm1, Ifitm2, Ift81, Igsf23, Impdh2,
Ino80e, Ipmk, Irf3, Irx4, Isoc1, Itga9, Jag2, Jam2, Jarid2, Kalrn, Kcnj10, Kcnk5, Mpp1, Kif21b, Kif5a, Kit, Klf2, Klf4, Klf9, Klhl13, Klhl15, Kmo, Knstrn, Kntc1, L2hgdh,
L3mbtl2, Lactb2, Laptm5, Lcn3, Lcp2, Lenep, Limch1, Lipo2, Lmbr1l, Lmo3, LOC100503055, LOC100503722, LOC100504784, LOC100861668, LOC626082, Lrba, Lrp1, Lrpap1, Lrrtm1, Lsm3, Mael, Mageb16, Mapk8ip2, Mast4, Mastl,
Mcm10, Mcm2, Mcm3, Mcm7, Med13l, Mga, Miat, Mkln1, Mkrn1, Mlip, Atr, Mmrn1, Mms22l, Morf4l1-ps1, Mov10, Mrfap1, Mri1, Mrpl15, Mrpl19, Msh2, Msh6, Mt1, Mtarc2, Mtch2, Mtf2,
Mtfr1l, Mucl1, Myb, Mybl2, Mycbp, Mymk, Myo1f, Naa50, Nanog, Nap1l1, Nav2, Ncoa4, Ndufa1, Ndufa11, Neu3, Nfkbia, Nherf1, Nhp2, Nlgn1, Nlgn3, Nodal, Nol8, Nono, Nop10, Nop53,
Nos1, Npl, Npm1, Npm3-ps1, Npvf, Nr5a2, Oas1g, Ogt, Ooep, Oog1, Or5p57, Osbpl2, Osbpl3, Otx2, Parp1, Pbld1, Pccb, Pcdh20, Pcdhb16, Pcdhb19, Pcdhb21, Pdha1, Pdlim1, Pdzd2, Pfkp,
Phactr1, Phactr2, Pi4kb, Pikfyve, Pir, Pklr, Pla2g1b, Plaat1, Plekhm2, Pml, Pnlip, Pnma5, Pold1, Poldip3, Pole4, Polr1b, Rpa2, Polr2b, Polr3e, Pou5f1, Ppef2, Ppp4c, Prdm14, Prmt3, Prr18, Prrc1,
Psmc3ip, Ptpdc1, Rab27a, Rad21, Rae1, Ralgapb, Rapgef4, Rassf3, Rbm11, Rbm6, Rbmxl2, Rc3h2, Rchy1, Rere, Rhox4b, Rnf17, Rnf40, Rpl10, Rpl15, Rpl23a, Rpl29, Rpl35, Rpl36, Rpl37rt, Rpl7a,
Rprd2, Rps15, Rps16-ps2, Rps19, Rps21, Rps26, Rps28, Rps3a1, Rps6ka1, Rrm2, Rtel1, Rtraf, Rwdd2b, Samm50, Sars1, Sclt1, Sdc4, Sdhaf1, Tdh, Sectm1b, Sema3a, Serpinb9c, Sf3a2, Sftpc, Sgo2a,
Spp1, Shisal2b, Shmt1, Sin3a, Siva1, Slain2, Slc13a1, Slc14a1, Slc15a3, Slc22a14, Slc22a2, Slc22a7, Slc25a12, Slc25a18, Slc25a36, Slc25a39, Slc25a5, Slc29a1, Slc2a9, Slc35a4, Slc6a16, Slc6a17, Slc7a3, Slc9a7, Slfn3,
Smad6, Smc1a, Smim20, Smtnl2, Smyd2, Snhg3, Snhg8, Snx5, Sord, Spdya, Spice1, Srp19, Srp54c, Ssr4, St8sia1, St8sia4, Stambpl1, Sult1c1, Sun1, Syce2, Taf4b, Tal2, Taldo1, Taok2, Tbcel,
Tbx19, Tbx4, Tbx6, Tcea2, Tcl1, Tcof1, Tdo2, Tdrd12, Tet1, Tet2, Tex101, Tex19.1, Tex2, Tfap2c, Themis, Thsd4, Thtpa, Timm17b, Timm8a1, Tipin, Tle3, Tm9sf5, Tmc6, Tmem107, Tmem151b,
Tmem236, Tmem25, Tmem40, Tmem41b, Tmem64, Tmlhe, Tmprss5, Tmprss6, Tnip1, Tnk2, Tns3, Tomm7, Tpd52, Trak1, Trap1a, Trim24, Trim25, Trim40, Tsr2, Ttl, Tuba4a, Txnip, Tyro3, Ubald2, Ube2a,
Ube2l6, Ube2s, Ubr4, Ubr5, Ucp2, Ulk1, Ung, Upp1, Uqcc1, Usp1, Usp7, Usp9x, Utf1, Vegfb, Vps25, Vps26a, Vps26b, Vrk1, Wdr20, Wdr4, Wdr5, Wdr89, Wfdc2, Wnt8b, Wrap73,
Xlr4a, Yif1b, Zbtb21, Zdhhc17, Zfp1008, Zfp110, Zfp229, Zfp260, Zfp296, Zfp57, Zfp655, Zfp710, Zfp735, Zmynd19, Zmynd8, Znf41-ps

Down-regulated or lower (600):
Epha1, Adamts5, Dusp4, Cap1, Cdkn1a, Phc2, Xpo7, Nudt19, Ssr3, Alg10, Gbp2b, Vash2, Msn, Rnpc3, Rap1b, Abhd2, Ppp1r14b, Npnt, Acta2, AI317395, Vamp3, Cdc42bpa, Pdlim7, Timp2, Mast2,
Ncan, Ola1, Klf6, AA407107, Eif3c, Khdrbs1, Fubp1, Particl, Nckap5l, Cemip2, Steap2, Serpinb5, Selenow, B430305J03Rik, Epb41l3, Tirap, Gm10129, Ogfrl1, AB041806, Gls, Pard6b, Mxra8, Elovl1, Cttnbp2nl, Septin11,
Mpzl1, Cdk2ap1, Trem2, Ahnak, Rin1, Kpna4, Ahcy, Zfand5, Sidt2, Cav2, Pcnx4, Serpinh1, Ube3c, Epdr1, 4930579K19Rik, Capn2, Pax6, Add1, 1700082M22Rik, Cldn7, Myadm, Nlrp9a, Prpf40a, Pfn2, Tial1,
Farsa, Picalm, Dbn1, Copa, St14, Rcan2, Hs6st2, Cd109, Hsp90b1, Fgf21, Utrn, Hnf1b, Mknk2, Tsku, Golim4, Ube2b, Pudp, Nme1, Rwdd4a, Eif4ebp2, Ets1, Pim1, Igf2bp1, Tmem132a, Rnf128,
Gtf2i, Prnp, Dnajc18, Tmem47, C030004M13Rik, Lasp1, Zmynd8, Pip4p2, Fkbp1a, Dhx15, Sox11, Samd4, Cav1, Ankrd17, Myl9, Cpne8, Gsn, Actc1, Vat1, Plod2, Wnk1, Rtn4, Rab34, Gsta2, Slc2a1,
Synpo2l, Parva, Hdlbp, Gulp1, Gm19660, Ssr1, Col11a1, Limd2, 4930549G23Rik, Cage1, Kctd3, Csnk2a2, Nr5a2, Hcfc1r1, Arhgap23, Lce1h, Cpd, Myo1c, App, Rabgap1l, Cryab, Glis2, Dapk3, Capzb, Figla,
Ccnd1, Eif3j2, Zmiz1, Gbp2, Rbpms, Ctnnd1, Cd276, Morc2a, Cert1, Cited2, Rras2, Entpd5, Krt8, Stx12, Chn1, Yaf2, Cdh2, Slc39a10, Ube2e2, Acsl4, S100a6, Tent5b, Nphs2, Efnb2, Kansl1,
Bbx, Wwtr1, Bcl2l1, Slitrk5, Pten, Dlat, Tceal9, 1700034H15Rik, Tspan9, Ikbip, Enc1, Hspa1b, Cnep1r1, Rpl13, Hmgcs1, Gatad1, Tspan6, Trim37, Hapln1, Pira6, Atp6v1d, Gm20052, Snapc3, Ccng1, Tmem33,
Phf14, A130040M12Rik, Pbx3, AA414903, Cald1, Fam120aos, Baz1a, T, Rhno1, 2900042A17Rik, Tmsb10, Mier1, Col7a1, Clu, Actn1, Sdha, Clcf1, Rps6ka3, Nras, Ccdc47, Nuak1, Gli3, Cnpy2, Rhoh, Ammecr1l,
5830485P09Rik, Anxa3, Sfn, Aif1l, Rcn2, Arsk, Tmed10, Tcte2, Stpg1, Nedd4, Sdc1, Bltp2, Itga3, Prps2, Chd4, Fzd2, Tedc1, Litaf, Pdlim5, Amotl1, Hspb8, Ube2j1, Rbck1, Fhl1, Klhdc2,
Ubp1, Sri, 9430047G12Rik, Rab10, Map6, Vcl, Hinfp, Glipr2, Spsb1, Pon2, Cmtm3, Qsox1, Gcnt1, Cfl1, Tgfb2, Eml1, Fosl2, Csnk1a1, Plac8, Nrip1, 1110004F10Rik, Hyou1, Gpc4, Rbm27, Cnot7,
Tnfrsf19, Neo1, Csrp1, Tpm4, Agap2, Mrs2, Faxc, Fam107b, Sem1, Cul1, Nisch, Gnaq, Rab12, Spag9, E230029C05Rik, Cd44, Btg2, Pmp22, Tbcd, Gnas, Rhob, Cacul1, Klf3, Itpr2, Sh3pxd2a,
Anxa1, Myl12a, Slc5a10, Ablim1, Prss23, Amotl2, Map4k5, Ina, Manf, 5330428N10Rik, Marcksl1, Insig2, Cited1, Herc2, Ostc, Lpar4, Tmem126a, Fhip2b, Tpm1, Pdpn, Fndc3b, Flnb, Tubb6, Axin2, Trim59,
Itgb1, Cop1, Ppp1r18, Brd7, Tmem248, Iah1, Slc35a3, Cct3, Rbms1, Ripk4, Arf4, Ncs1, Suz12, Capn10, Steap1, Pmaip1, Chtf8, Fam174a, Tagln, Notch3, Upk3a, Trav13-5, Pja2, Epha3, Axl,
Frmd4b, Trim3, Fam90a1b, Tnfrsf12a, Sertad4, Phlda1, Bnip2, Gnpda2, Sftpa1, Bloc1s5, Ptgr3, Anxa8, Map1lc3b, Ccn4, Shisa4, Zfpm2, Dpysl2, Serpinb9, Slc25a53, Rab2a, Pcbp4, Wipi1, B830004H01Rik, Rian, Gas2l1,
Bltp1, Mdk, Tex48, Kifap3, GM19820, 5830469G19Rik, Grk6, Cpeb2, Myh9, S100a10, Cdc25a, F3, Tmem268, Acvr2a, Tmem38b, Epn2, Rhot2, Plin2, Cnih4, 1700092E16Rik, Mtmr2, Rex1bd, Rac1, Arl4c, Klhl9,
Ppp4r2, Zwint, Rrp1, Pisd-ps1, Igf2bp3, 4930555F03Rik, Arf3, Pitx2, Hmgn1, Rtn3, Mgst3, Hmga2, Mapre2, Abracl, Arsb, Gap43, Ssu72, Arap3, Anln, Rnf139, Tcf12, Gprc5a, Vim, Tceal8, Ube2e3,
Krtap3-2, Rora, Zfp133-ps, Sox4, Tmem184c, Nr6a1, Gm19494, Csf1, Cpne2, Nxn, Kpna3, Arpc5, Gng2, Edem1, Pkp2, Klf7, Echdc3, Krt18, 4930488B22Rik, Lpgat1, Cox6a1, Rgs12, Prpf39, Ptcd3, Shroom2,
Pcdh7, Ccn1, Perp, Tmbim7, Bfar, Setd7, Rc3h1, Cd24a, Meg3, Calu, C130006E23, C87414, Dock11, Msl3l2, 4930455M05Rik, Magea6, Suco, Fn1, Nefl, Sel1l, Bhlhe23, Slc51b, Bscl2, Clasp1, Sparc,
Hpcal1, Snx6, Arf6, Sap18, Arfgef1, Serinc1, Degs1, Fkbp10, Ergic1, Fam13c, 4933429H19Rik, Vgll3, Plpbp, Rbp1, Pawr, Garin5a, Ngef, Piezo1, Col1a1, Cd151, Itgav, Slc22a26, Camsap2, F7, Prkci,
Tbca, Slc25a4, Flna, Ampd2, Cks1b, Ramp2, Plxnc1, Iws1, Cdipt, 4933408K01Rik, Vps36, Tead2, Arpp19, Acta1, Skp2, Cavin1, Dusp14, Arhgef17, Dnaja2, Thbs1, Gpr153, Exoc4, Rnd3, Ier3, Plaur,
Msi2, Mcl1, Sprr2a1, Cnn1, Msl3, Ccdc127, Ssbp3, Nrg3, Bag2, Lgals1, D4Ertd58e, Cnn2, Fem1c, Plekha8, Sh3glb1, Nrep, Ppp6r3, Marcks, Ywhab, Dusp1, Tmsb4x, Surf4, Stmn2, Tspan18, Nt5dc2,
Gm5526, Pcdhac2, Gng3, Mob3a, Scd2, Zfp354c, Igfbp4, Stt3b, Gpr137b-ps, Arl5a, Cd300ld, LHFP, Dars2, Ppp1r2, Gdpd5, Zfp319, Palld, Bcam, Midn, Mapkapk3, Myh10, Spcs1, Ubc, Ap2a2, Cdc42ep3,
Lpp, Atxn7l1, Ston1, Zzef1, Trim35, Fyttd1, Mtx2, Tmx3, Trp53bp1, Isx, Cyp51, Plk2, Cab39, Pon3, Lims1, Tpm2, Gatm, Tpr, Bcl2l11, Atg4c, Actr3, Creb3, Gabrb2, C030006K11Rik, Sh3bgrl
